Organism: Homo sapiens
Source: Enrichr library RummaGEO DrugPerturbations 2025
Set type: genes differentially expressed after treatment with a drug or compound
Resource: https://rummageo.com/

Up-regulated or higher (752):
LIMD1, RABAC1, SCTR, LINGO1, COL5A2, SYT17, JUP, SMOC1, RPS11, SULT1A1, TRIM32, PDK4, ETFB, EDN2, NGEF, SLCO1B3, SLC22A3, MSL3B, FMN2, COCH, PHACTR2, SLC5A11, RAB10, HORMAD1, TEAD1,
ROBO1, C2CD3, SRPX2, RNF150, WNT3, ZSWIM6, FGF13, IGF2BP1, FBLIM1, TNPO1, BATF3, FAM177A1, VAX1, PHLDA3, LMF1, FOXJ1, SPATA18, PFKFB3, RNF144A, CCDC25, GLI2, TKFC, PHGDH, PLCD3, HMGCLL1,
CCDC184, EPHB4, ZCCHC3, PLA2G4A, ARB2A, CCDC144A, IRX2, CACNG6, PDE9A, KRT81, IGF1R, NAP1L2, FOSB, SLC12A2, TUBB4A, ABCB6, ALDH3B1, REXO2, NR0B1, ABCC1, EPHX1, NEO1, CAMKV, LUC7L, STRA6,
MED13L, TENT2, FUZ, CPNE4, IER5, DRD1, RAB11FIP4, ST3GAL5, RBFOX3, KYNU, NEK9, PTPRS, SPATA32, MZF1, CYBRD1, UGDH, AKR1C3, FGL1, LRIG1, ATP2A2, SMAD2, SLC27A6, ASTN2, CACNG4, EN1,
CACNA1H, PBX1, PDE4D, NUDT18, GATM, KDELR1, POPDC1, ATP8B1, SHKBP1, GCNT3, SPG21, EPHA10, FOXA1, MTCL1, CPLX2, MAP1LC3A, HCN2, PRSS27, UPK1A, CYP2S1, BCAT2, ACSS1, NECTIN2, FDXR, CADPS2,
CSGALNACT1, TSC22D1, CTC1, DEGS2, PPP2R2C, AK3, CXCL16, TCEA2, FBXO22, NOP53, CTSF, CYFIP2, DSPP, CHL1, ABCB10, TIAM2, SLC7A2, HRH2, PCSK6, NLN, PYGO1, RAB11FIP2, THSD4, CADM4, PXMP4,
BSCL2, DHRS3, C1orf21, MAOA, RNPEP, BIRC7, ALX1, ATP1A3, PTGS2, ABCA3, PM20D1, MISP, NRSN2, TNNI1, ANXA4, RSAD1, SLC4A11, DSTN, KIAA0319, RASA4B, BTAF1, VWA1, MLPH, OR4Q3, GPX2,
JAG2, AVPI1, RNF213, RPS6KB1, DNM1, EVPL, ANTXR1, GCLC, EPB41L1, AREG, NRCAM, BRSK1, CHMP2A, CENPH, KCNK1, ETF1, PRAG1, ULK3, SPATA20, FOXF2, RET, SLC45A4, TMEM265, RETREG1, TSLIG3C,
MGAT5B, SEMA6B, POTEI, PRKCG, ARRB2, LRP6, RHPN2, COL4A6, AXIN2, FBLN1, STXBP4, HEYL, AP3B1, CCDC106, SGSH, SRC, PNKP, FOXD3, MGMT, BOLA1, SLC19A3, QPCT, CD55, TACC2, GAA,
DHX40, SLCO1B3-SLCO1B7, KCTD1, KIF3C, MGST1, CDS2, CLIP1, P2RY1, NAMPT, PRSS12, TP53I3, SLC68A1, PDE8B, EML2, DAZAP2, PRRT1B, GSPT2, TCIM, SOX2, PTGR1, TBC1D2B, TP53I11, ABCG2, DIPK1B, MEIOC,
ADAM11, TTC32, ELOVL7, PLAAT3, KCNH3, RIMKLA, UNC5C, SLC9B2, ZNF546, CBX2, PPP1R16B, FTL, NUAK2, SFRP1, FYB1, RIBC2, DKK1, SLIT3, TBC1D14, TRPM4, MPG, GPR27, ZNF853, SLC26A11, TBC1D30,
TWIST1, KCNQ1, TNS3, PIGO, WNK2, KMT2B, KIFC3, TRAF5, TSKU, WBP1, YIPF4, SCNN1A, LRRC26, FAM168A, INO80B, CLDN2, POPDC3, MC1R, HID1, GRAMD1A, BLVRB, GLP2R, PAX7, VEZT, LRRC3,
PAPPA, TEP1, RNF43, AP3S2, EEIG1, CENPV, PALD1, APBB1, OBSCN, MYRF, LSM14A, IGSF9B, ACAA2, JPH3, BMERB1, ZP3, SPEG, APLP1, TMCO6, SPTSSA, AKR1B15, SIGIRR, DNMT3A, JAM3, RAP1GAP,
PDE8A, FUT2, MYO18A, PRDM13, FRAS1, TMC6, OAS1, CRTC1, FGA, NAT14, CREG1, RSPO3, MTUS1, MCM8, CNTNAP3B, NDRG4, LIN7A, CGREF1, PLEKHA7, PRAME, PCDHAC2, IREB2, EYA4, ZNF385A, FSTL4,
AGFG1, GLDC, SLC6A16, DIS3L, ALDH2, CERS4, PGAP3, TWIST2, SFRP4, REEP1, COL4A3, ADA, FAT1, LYPD1, MAML3, FGD6, CYP4F12, CYP4F11, AKR1B10, SMAD3, LHX2, FRMD3, SIM2, NTN4, PGRMC1,
PRPH2, FZR1, OLFM2, B4GALT4, LPGAT1, FLT4, GALNT15, GALNT17, RAB31, ITGA2, NME3, TRAPPC9, SHC2, AP1G2, CARD19, USP11, DDB2, CACNA1G, GPD1, FCGRT, RCCD1, TGFBR3, AK7, HEXIM1, TCN2,
GALM, PDGFD, ADGRB1, NINJ1, BCAS3, HERC1, TIAM1, PICK1, TDRP, MAP2K6, FZD2, LHX4, RALGPS1, WDR41, RTN3, DLX4, TSPYL2, CLU, NAPSA, FZD9, GRB14, HTR1D, ZNRF3, TMEM144, NR1H2,
ABCC3, NKX2-8, HSPA2, TBX18, CELSR3, C5orf63, ZYG11A, GSTP1, INHBB, SERTAD3, TEAD2, IGFBP4, ZNF507, LRRK1, SRSF12, CLMN, ZNF185, GPR35, PLPP2, CBX4, EFR3B, VPS16, MNX1, P4HA3, PRR12,
SLCO1B1, JAKMIP3, RBPMS2, SIPA1L3, C3orf18, ITGB4, NCOR2, PCED1A, MYOCD, ADGRA2, PCSK1N, CPEB4, CHCHD10, CPT1A, HMG20A, FSD1, GABRB3, RPS27L, CORO2A, C19orf81, KLF5, EDN1, MFF, SSTR5, ANXA8L1,
EOMES, KCTD15, CEBPA, MEST, DUSP4, KHK, HNRNPLL, TXNRD1, PTPN6, KRT7, PACSIN3, DOCK5, NCOA3, MOSMO, SH3RF3, CNTNAP3, PDZD4, SPATA13, ERCC1, GLMP, FAN1, LMNTD2, CYP26A1, HOXC13, MEGF9,
CRISPLD1, PNKD, TSPAN15, TC2N, MORC4, FAM24B, ARHGEF25, FIGNL2, TSPAN7, UBL4A, COLEC11, ARV1, SEMA4G, ZFP62, PPP1R14A, ZNF780A, LHFPL2, UPK1B, BCAM, LGR4, ASIC1, CPNE7, MED13, FAM131C, KIF5C,
NME4, MACROH2A2, VPS35L, ECH1, COQ8B, PTPRQ, FLRT2, RXRA, EYA2, PDE4A, ISL2, ABCC2, TMEM230, RADIL, SLC16A7, GRAMD1B, LGALS9C, IQSEC2, VGLL3, F2RL2, MEIS3, CTIF, SRGAP1, SPATS2, PERP,
GHDC, GPRC5A, CTNNA2, SLC30A5, ADCY9, IGSF11, ALDH3A1, CAPNS1, CDON, TKT, PPP1R12B, PAFAH1B3, COL4A5, FUT3, PADI2, ZMIZ1, WWC1, F2R, POLD4, LRFN3, FA2H, PAK4, ANKRD18A, NEBL, LAMA5,
HRK, BMP4, SLC16A5, PDE3A, NFATC1, SCD5, NUP210, ALDH3A2, ZBED5, ABCC4, TP53TG3F, NLRP2, S100A3, KRT8, NOTCH3, TMEM59L, LONRF2, IGFBP6, AADAC, NPY4R2, SAMD4B, PCDHA5, CNTN1, MSH3, HTATIP2,
ARHGAP44, LIMCH1, STOM, RAB26, BTG2, BAIAP2L2, KIRREL2, CEMIP2, TSPYL5, BEAN1, FGF19, TRPA1, MAP10, NR4A1, LCN12, NR5A2, CUX1, PDLIM5, PODXL2, TTC7A, ALDH1A1, PRKX, ARHGEF28, GLRX, FLNB,
ABLIM1, RHOF, NTRK3, VASH1, BAMBI, TBX3, AKR1C1, SLC23A1, ZNF865, GRIK5, BCKDHA, GPRIN2, AKR1C2, GSR, MAP1B, GPATCH1, GGT5, TAFA5, PCED1B, KANSL1, RIMS3, TACR1, NKD2, ZNF618, CYP39A1,
CYP24A1, NAT8, TFCP2, CMIP, GRAP, SNCAIP, HHEX, F2RL1, TMEM74B, PLD3, ZNF711, FPGT-TNNI3K, NPAS2, PTGES, ZNF219, GRIN2D, RCBTB1, VSIG10L, ERLN, ACBD4, IRF2BP1, UNKL, PDGFRL, ADRA2C, SYT9,
CKB, ATXN7L3B, MSI2, EVA1C, AMZ2, SLC35F3, TSPEAR, GABRE, SLC5A10, HPGD, GNPDA1, BCL11B, S100A4, FUOM, UGT1A9, SLC40A1, ATP6V0E2, CBFA2T3, LRP1B, AKAP13, SLC27A2, ATP2A3, RBM20, SYNDIG1, CYP26B1,
ST6GAL2, SEMA3D, ID2, LRRN2, TJP1, PECR, DIRAS1, PLEKHG2, DOK4, SLITRK5, CKMT1B, PGAP4, NPRL3, PAQR5, PPFIBP2, URI1, ERC2, B9D1, ADGRL1, PON3, RHOU, STK32B, ARFGEF3, CITED4, FANCL,
MSX2, TSPAN14, ZNF609, IGSF1, VCAN, KCNF1, SMIM26, OSBPL1A, CYB5A, CEBPG, ST8SIA1, NUDT8, PXYLP1, EID2, HTR6, EIF4B, CA12, IL6R, ANO5, TM4SF4, UNC13D, ICA1, PKP3, EIF3K, SMAD6,
RARB, ATAD2B

Down-regulated or lower (890):
ABCA1, ABLIM3, ACO1, ACSL5, ACTR2, ADAM12, ADAMTS9, ADAMTSL3, ADD1, ADGRE5, ADGRG1, AFAP1L1, AFF3, AGPAT3, AGPAT4, AIDA, AIG1, AJUBA, AK4, ALKBH8, AMPD2, ANKMY2, ANKRD13C, ANLN, ANO10,
ANOS1, ANPEP, ANTXR2, ANXA3, ANXA5, ANXA6, AP1S2, AP3S1, APCDD1L, APLP2, APOL1, APOL2, APP, ARF4, ARF5, ARF6, ARHGEF35, ARHGEF40, ARHGEF5, ARID1B, ARL6IP1, ARL8B, ARMC1, ARMC8, ARMH3,
ARPC1B, ARPC2, ARSJ, ATG7, ATP10A, ATP10D, ATP1A4, ATP2C1, ATP5F1C, ATP6V1B2, ATP6V1C1, ATP6V1H, ATPSCKMT, AXL, B2M, B3GALNT1, B3GNT5, B3GNT7, B4GALT2, B4GALT7, BABAM1, BACE1, BACE2, BAG6, BAHD1,
BCAT1, BEND6, BIN1, BMP1, BMP2, BNC1, BNIP3, BPNT2, BRINP1, BRK1, BST2, BTG3, BTN2A2, BUB1B, C11orf68, C12orf75, C1QTNF1, C5orf22, C6orf62, C8orf88, CA13, CAB39, CACNA2D3, CACNA2D4, CACYBP,
CADM1, CALM1, CALR, CALU, CAMK4, CAPZA1, CARD10, CARM1, CASK, CASP3, CASP7, CASZ1, CATSPERZ, CAV1, CAVIN3, CBFB, CBX1, CCBE1, CCDC134, CCDC149, CCDC50, CCDC8, CCDC80, CCDC93, CCNA2,
CCNC, CCNF, CCNI, CD151, CD276, CD40, CD58, CD70, CD82, CD99, CDC20, CDC5L, CDCA8, CDH2, CDH6, CDK14, CDK15, CENPT, CEP43, CFH, CGNL1, CHD4, CHD7, CHPF, CHRDL1,
CHST14, CHST2, CKAP4, CKAP5, CKS2, CLASP2, CLDN1, CLEC4E, CLIC1, CLIC4, CLMP, CLOCK, CLSTN1, CLTC, CMTM6, CMTR1, CNOT11, CNRIP1, COASY, COG4, COL4A1, COL6A1, COL6A2, COLGALT1, COPA,
COPB2, COPG1, COPS4, CORO2B, COX6C, COXFA4L3, CPNE1, CPNE3, CPPED1, CRIP2, CRMP1, CSDE1, CSF2, CSNK1A1, CSRP3, CTAGE8, CTNNA1, CTNNAL1, CTNNB1, CTSZ, CUL2, CXCL5, CXCL8, CYB561, CYB5R3,
CYP1B1, CYRIB, DAAM2, DCAF13, DDOST, DDX3Y, DERL1, DHCR24, DHX34, DIXDC1, DKK3, DLGAP4, DNAJB6, DNAJC8, DNPEP, DOP1B, DPP9, DPYSL3, DR1, DROSHA, DSC3, DSCC1, DSG2, DYNC1I2, DYNC1LI2,
DYNLT1, E2F7, ECI2, EDC4, EFCAB14, EFEMP2, EFNB1, EGFR, EIF1AX, EIF2AK4, EIF3E, EIF3H, EIF4E, EIF4ENIF1, EIF5A2, ELL2, ELOVL5, ENG, ENKD1, ENPP1, ENY2, EPB41L2, EPS15L1, EPS8L2, ERAP2,
ERCC6L, ESYT1, ETV6, FAM174B, FAM20C, FAM91A1, FBH1, FBXL6, FBXO28, FBXO42, FBXO5, FERMT2, FGFRL1, FKBP10, FKBP8, FKBP9, FLCN, FLG, FN1, FNBP1, FOXL1, FOXP1, FOXP4, FRMD5, FSTL1,
FUT8, FYTTD1, FZD1, FZD6, FZR1, GADD45A, GAL3ST1, GALE, GALNT14, GALNT3, GALNT9, GARS1, GAS2L1, GATA6, GCAT, GFRA1, GGH, GINM1, GLB1, GLG1, GLIPR2, GMPR, GNAI2, GNAI3, GNB1,
GNB2, GNG10, GNG11, GNG12, GNG2, GNL1, GOLGA8G, GOLT1A, GORASP1, GPA33, GPR15, GPT2, GPX4, GRAP2, GRB10, GRIK4, GRINA, GRSF1, GSDMD, GSTT2, GSTT2B, GTPBP2, GTSE1, GUCD1, H2BW2,
HABP4, HBS1L, HDAC2, HEG1, HIGD1A, HIVEP2, HLA-A, HLA-B, HLA-C, HLA-E, HLA-F, HMG20B, HMGB3, HMGN1, HMGN2, HOMER3, HOOK2, HOXA10, HOXA4, HOXD10, HOXD11, HSDL2, HSP90AA1, HSPA12A, HSPA13,
HSPA5, HYOU1, IDH2, IER3, IFFO1, IFI44, IFIT1, IFITM3, IGF2BP2, IGF2R, IGFBP7, IGFN1, IGSF3, IL1R2, IL1RAP, ILK, ILRUN, IMPA1, INCENP, INTS1, INTS8, IRF1, IRX3, IRX5, ISM1,
ITGA3, ITGA5, ITGB3, JCAD, JOSD1, KANK1, KAZN, KCNC4, KCNK6, KCNMA1, KCNN3, KCNS3, KCTD20, KDELR2, KDELR3, KDM5D, KIAA1671, KIF20B, KIF2C, KIF4A, KIFC1, KLHDC3, KY, LAMB3, LAMC1,
LAMP1, LAPTM4B, LAPTM5, LGALS1, LGALS3BP, LIMD2, LIMK1, LINGO2, LMAN2, LMF2, LMNB1, LOXL1, LOXL2, LPCAT1, LRP12, LRRC42, LRRC61, LYN, LYPLA1, LZTR1, MAD2L1, MAD2L2, MAF1, MAGEA12, MAGT1,
MAN1B1, MAN2B1, MANF, MAP1LC3B, MAP4, MAPK1, MAPKAPK2, MARCKS, MAZ, MBTPS1, MCAM, MDC1, MELK, METRNL, MEX3D, MICA, MICOS10-NBL1, MID2, MIDEAS, MLLT1, MMP16, MOB3A, MOCOS, MORF4L2, MOXD1,
MRFAP1L1, MRPL13, MRPS30, MRPS35, MTAP, MTDH, MTERF3, MTFR1, MTMR2, MTSS1, MUS81, MYDGF, MYH10, MYL12B, MYO1B, MYO1D, MYO1E, MYO9B, NAA15, NACC1, NAGA, NAP1L4, NAV1, NAV2, NBPF26,
NCAPG, NCAPG2, NCAPH2, NCK2, NCOA4, NCSTN, NDC80, NDUFAF3, NECTIN1, NEFL, NEK6, NFE2L1, NFE2L3, NFIX, NFKBIE, NIBAN1, NLRP1, NMI, NMT2, NOMO1, NOMO2, NOTCH2, NRAS, NRBP1, NSD2,
NT5DC2, NT5E, NTAN1, NTNG2, NUBPL, NUDCD1, NYNRIN, OAF, OAT, OGFRL1, OGG1, OPTN, OSBPL10, OSBPL3, OSBPL6, OSTC, OSTF1, OTUD6B, OTULIN, OXCT1, OXSR1, P3H1, P3H2, P3H3, P4HA2,
P4HB, PABPC1, PAFAH1B1, PAFAH2, PAIP1, PAPSS2, PARP12, PARP8, PAX8, PCDHGC3, PCDHGC5, PCMT1, PDGFC, PDHA1, PDIA3, PDIA4, PDIA5, PDIA6, PDLIM1, PDXDC1, PEX2, PEX26, PFKFB4, PFKL, PGM3,
PHLDB1, PICALM, PIEZO1, PIK3CB, PIMREG, PINK1, PIP4K2A, PITRM1, PJA1, PKNOX1, PLA2G15, PLBD1, PLEK, PLEKHF2, PLEKHG4B, PLEKHO1, PLIN2, PLIN3, PLOD1, PLOD3, PLPP6, PLSCR3, PLXNB2, PML, PNPLA4,
POC1A, POFUT2, POGLUT3, PORCN, POU5F1, PPIC, PPP1R18, PPP1R2, PPP1R35, PPP1R9B, PPP2R3A, PPP2R5D, PPP6R2, PPT1, PRC1, PRDX2, PRKAR2A, PRKCD, PRMT6, PROSER2, PRR11, PSMB8, PTGER4, PTGFRN, PTK2,
PTK7, PTP4A2, PTPRD, PTPRE, PTPRF, PTTG1, PWWP3A, PXK, PXMP2, QPRT, QRICH1, QSOX1, RAB13, RAB29, RAB2A, RAB3B, RABGEF1, RABL2B, RAC2, RACGAP1, RADX, RAI1, RAI14, RALA, RALB,
RAP1B, RAP1GDS1, RBBP4, RBBP7, RBPJ, RCN1, REEP5, RETREG2, RFX8, RGL2, RHEB, RHEX, RHOA, RHOC, RIPK2, RIPK4, RIPOR1, RLIM, RMDN1, RNF11, RNF2, RNF26, RPN2, RPS4Y1, RPS6KA1,
RRAS2, RSU1, RTKN, RTL8B, RTN4, RUNX2, S100A11, SACK1D, SALL1, SAPCD2, SBF1, SCRIB, SDC2, SDC3, SDCBP, SDF4, SDHA, SEC14L2, SEC14L6, SEC22B, SEC24A, SEC24D, SEC31A, SELENOF, SEMA3C,
SEMA3F, SEPTIN11, SEPTIN6, SERINC2, SERPINB7, SERPINH1, SF3A2, SGCB, SH3BGRL3, SH3BP1, SH3BP2, SH3BP5, SH3GL1, SH3PXD2A, SHC3, SHISA5, SHROOM3, SIL1, SIN3B, SIRPA, SKA3, SLAIN2, SLC16A2, SLC20A1, SLC25A24,
SLC2A1, SLC39A13, SLC39A14, SLC39A8, SLC43A3, SLC44A2, SLC6A8, SLC71A2, SLC8A1, SLCO2A1, SLCO4A1, SLFN11, SLTM, SMARCA4, SMIM20, SNTA1, SNX21, SNX3, SNX9, SOAT2, SON, SORCS2, SORT1, SP100, SPANXA2,
SPANXN1, SPATS2L, SPNS2, SPOCK1, SPTBN1, SSBP3, SSR1, ST13, ST3GAL2, STAC, STIL, STIMATE, STING1, STK10, STT3A, STT3B, SUB1, SUMF1, SUMF2, SUN2, SUSD1, SVIL, SYNPO, SYPL1, SYT12,
SYTL3, TACC3, TADA2B, TADA3, TAPBP, TARS1, TASOR2, TATDN1, TBC1D10A, TBP, TCEA1, TCF19, TCF7, TCF7L1, TENM2, TENM3, TENT5A, TFB1M, TFPI2, TGFBR2, TGM2, TGM4, THOC7, TIMP4, TINAG,
TINAGL1, TLL2, TLN1, TLN2, TMBIM6, TMED10, TMED9, TMEM106A, TMEM132A, TMEM141, TMEM14C, TMEM165, TMEM178B, TMEM184B, TMEM273, TMEM50A, TMEM51, TMEM54, TMSB10, TNFRSF11B, TNFRSF14, TNFRSF9, TNFSF10, TNFSF12, TNFSF9,
TNIP1, TNNC1, TNS1, TOX, TPBG, TPGS2, TPMT, TPRG1L, TPST2, TRABD, TRABD2A, TRAK2, TRIB2, TRIM21, TRIM8, TRIO, TRIOBP, TRIP10, TRMU, TRNAU1AP, TSC22D2, TSPAN13, TSPAN18, TSPAN2, TSPAN33,
TSPAN5, TTYH3, TUBB2A, TUSC1, TXLNG, TXNDC12, TXNDC5, UBA3, UBA6, UBAP1, UBE2B, UBE2D3, UBE2E3, UBE2J1, UBE2V2, UBE4A, UBR5, UBXN11, UCN2, UGT1A8, UGT8, UQCRB, USP1, USP9Y, UTY,
UXT, VAMP5, VAMP8, VANGL1, VAPA, VIRMA, VPS35, WAC, WAPL, WASF2, WASHC2A, WASHC5, WDR36, WDR70, WRNIP1, WTAP, YBX1, YTHDF3, YWHAB, YWHAZ, ZC3H7B, ZC3HC1, ZCCHC17, ZFYVE21, ZMIZ2,
ZNF106, ZNF215, ZNF239, ZNF347, ZNF385D, ZNF486, ZNF577, ZNF625, ZNF700, ZNF706, ZNF736, ZNF761, ZNF813, ZNF878, ZNF93

Gene list: GSE146982 0 V 6 METFORMIN HUMAN
Study: GSE146982
